Organism: Homo sapiens
Source: Harmonizome dataset Tahoe Therapeutics Tahoe 100M Perturbation Atlas
Set type: drug perturbation
Association: gene-drug perturbation associations by differential expression of gene following drug perturbation
Measurement: gene expression by RNA-seq

Increased expression (100):
FLNB, MEF2A, ITCH, MTSS1, FOXO1, MSN, BCL2L1, ITGA6, CLU, KMT2E, ITGA2, RICTOR, GOLGA4, NFAT5, KDM6A, B4GALT5, TRIO, ANXA5, MBNL1, NAMPT, B2M, KTN1, SPAG9, FOSL1, ESYT2,
MYOF, OGA, ZNF292, PHLDB2, TOP2A, RAB6A, RIN2, UBA6, KLF7, BNIP3L, KCNK1, RNF145, TPM3, STC1, SETD5, KIAA1217, MYO10, NR3C1, DOCK5, CD99, CAPRIN2, ARRDC3, LUZP1, MINDY2, AKAP13,
KDM7A, AKAP9, PDK3, SQLE, ATP13A3, PALM2AKAP2, IBTK, PLAT, FNIP1, P4HA1, ANKRD33B, SPATS2, TMEM165, RBPJ, TM9SF2, SBF2, PTPN1, YWHAZ, XPO1, PTPN12, FNDC3B, ZMYM2, CTNND1, SLMAP, NPEPPS,
LUC7L3, DSTN, ADAM17, PTP4A2, AVL9, CBFA2T2, ATP2B4, SUCO, NUP58, VCL, SEC24A, HERC3, PTBP2, ITGB1, GLS2, DCBLD2, ETS1, CALU, NRG1, ACBD3, CPEB2, ANKRD12, HDGF, CEMIP, PLS3

Decreased expression (100):
- CD55 (CD55 molecule (Cromer blood group))
- GAPDH (glyceraldehyde-3-phosphate dehydrogenase)
- TMSB10 (thymosin beta 10)
- AHNAK (AHNAK nucleoprotein)
- HSPA5 (heat shock protein family A (Hsp70) member 5)
- LOC112694756 (uncharaterized LOC112694756)
- LMO7 (LIM domain 7)
- H1-0 (H1.0 linker histone)
- TPT1 (tumor protein, translationally-controlled 1)
- INTS6 (integrator complex subunit 6)
- TMSB4X (thymosin beta 4 X-linked)
- GNAS (GNAS complex locus)
- RPLP1 (ribosomal protein lateral stalk subunit P1)
- CANX (calnexin)
- HSP90B1 (heat shock protein 90 beta family member 1)
- IL1RAPL1 (interleukin 1 receptor accessory protein like 1)
- RPS19 (ribosomal protein S19)
- DPYD (dihydropyrimidine dehydrogenase)
- RPS24 (ribosomal protein S24)
- PDE4D (phosphodiesterase 4D)
- ARF1 (ARF GTPase 1)
- RPL11 (ribosomal protein L11)
- PPDPF (pancreatic progenitor cell differentiation and proliferation factor)
- RPL35A (ribosomal protein L35a)
- IFITM3 (interferon induced transmembrane protein 3)
- LDHA (lactate dehydrogenase A)
- HSPG2 (heparan sulfate proteoglycan 2)
- TIMP3 (TIMP metallopeptidase inhibitor 3)
- SCD (stearoyl-CoA desaturase)
- RPL34 (ribosomal protein L34)
- DDX17 (DEAD-box helicase 17)
- KLF5 (KLF transcription factor 5)
- FTH1 (ferritin heavy chain 1)
- PLEC (plectin)
- RRBP1 (ribosome binding protein 1)
- ABL2 (ABL proto-oncogene 2, non-receptor tyrosine kinase)
- MT1X (metallothionein 1X)
- KDM3A (lysine demethylase 3A)
- HLA-B (major histocompatibility complex, class I, B)
- ACTG1 (actin gamma 1)
- RIGI (RNA sensor RIG-I)
- RPL8 (ribosomal protein L8)
- IFIT2 (interferon induced protein with tetratricopeptide repeats 2)
- HDLBP (high density lipoprotein binding protein)
- EEF2 (eukaryotic translation elongation factor 2)
- GNB1 (G protein subunit beta 1)
- S100A10 (S100 calcium binding protein A10)
- PARP14 (poly(ADP-ribose) polymerase family member 14)
- RPS20 (ribosomal protein S20)
- SLC5A3 (solute carrier family 5 member 3)
- EIF1 (eukaryotic translation initiation factor 1)
- RPS4X (ribosomal protein S4 X-linked)
- RPLP0 (ribosomal protein lateral stalk subunit P0)
- RALY (RALY heterogeneous nuclear ribonucleoprotein)
- PALLD (palladin, cytoskeletal associated protein)
- THBD (thrombomodulin)
- PDLIM5 (PDZ and LIM domain 5)
- FN1 (fibronectin 1)
- IER3 (immediate early response 3)
- LMNA (lamin A/C)
- KRT17 (keratin 17)
- SDC4 (syndecan 4)
- RABGAP1L (RAB GTPase activating protein 1 like)
- YWHAB (tyrosine 3-monooxygenase/tryptophan 5-monooxygenase activation protein beta)
- ATP5F1B (ATP synthase F1 subunit beta)
- YBX1 (Y-box binding protein 1)
- EGR1 (early growth response 1)
- MT2A (metallothionein 2A)
- SP100 (SP100 nuclear body protein)
- ATP1B1 (ATPase Na+/K+ transporting subunit beta 1)
- FTL (ferritin light chain)
- RPS21 (ribosomal protein S21)
- RPL28 (ribosomal protein L28)
- MBNL2 (muscleblind like splicing regulator 2)
- CAV1 (caveolin 1)
- POTEF (POTE ankyrin domain family member F)
- S100A4 (S100 calcium binding protein A4)
- RPS14 (ribosomal protein S14)
- EEF1D (eukaryotic translation elongation factor 1 delta)
- ACTN4 (actinin alpha 4)
- HLA-C (major histocompatibility complex, class I, C)
- GM2A (ganglioside GM2 activator)
- EIF4G3 (eukaryotic translation initiation factor 4 gamma 3)
- BRIP1 (BRCA1 interacting DNA helicase 1)
- SLCO1B3-SLCO1B7 (SLCO1B3-SLCO1B7 readthrough)
- PLTP (phospholipid transfer protein)
- CNTNAP3 (contactin associated protein family member 3)
- MECOM (MDS1 and EVI1 complex locus)
- RPS23 (ribosomal protein S23)
- PGK1 (phosphoglycerate kinase 1)
- VDAC1 (voltage dependent anion channel 1)
- ANXA1 (annexin A1)
- ZSWIM6 (zinc finger SWIM-type containing 6)
- RPL30 (ribosomal protein L30)
- ADIRF (adipogenesis regulatory factor)
- TNS3 (tensin 3)
- IARS1 (isoleucyl-tRNA synthetase 1)
- HMGB1 (high mobility group box 1)
- EFNA5 (ephrin A5)
- RPL27A (ribosomal protein L27a)

Gene list: Captopril_Hs 766T
Captopril perturbation in Hs 766T cell line (Tahoe Therapeutics)
